# Increased/decreased resistance to virus in Calu-3, Virus: SARS-CoV-2 ( isolate BetaCoV/France/ IDF0372/2020) 0.005 MOI

Organism: Homo sapiens
Source: BioGRID ORCS
Library: CP1663 custom dCas9-VP64-CRISPRa library (Rebendenne, 2022) (CRISPRa, activation, dCAS-VP64_Blast (Zhu, 2021))
Format: Pool, positive and negative selection
Genes scored: 495
Analysis: Log2 Fold Change (L2FC)
Hit criterion: Score.1 (Z-score) > 1.96 OR Score.1 (Z-score) < -1.96
Study: Rebendenne A (2022), PMID 35879413

A secondary CRISPRa activation screen resulting in overexpression of genes was carried out using a custom CRISPRa library (CP1663 ) in Calu-3 cells exposed to the SARS-CoV-2 isolate BetaCoV/France/IDF0372/2020 . CRISPRa activation screens identify genes that when overexpressed  result in enriched antiviral gene hits (positive scores) and depleted proviral gene hits (negative scores).

Hits (67):
- ACE2 (angiotensin converting enzyme 2): Z-score -17
- SLC6A14 (solute carrier family 6 member 14): Z-score -8.73
- NFE2 (nuclear factor, erythroid 2): Z-score -7.77
- SLC5A1 (solute carrier family 5 member 1): Z-score -7.45
- HNF1B (HNF1 homeobox B): Z-score -6.18
- RIPK3 (receptor interacting serine/threonine kinase 3): Z-score -5.34
- ATP13A4 (ATPase 13A4): Z-score -4.6
- TP73 (tumor protein p73): Z-score -4.47
- CDKN2C (cyclin dependent kinase inhibitor 2C): Z-score -4.44
- IRF1 (interferon regulatory factor 1): Z-score -3.62
- SLC34A2 (solute carrier family 34 member 2): Z-score -3.6
- SLC6A19 (solute carrier family 6 member 19): Z-score -3.54
- APOL1 (apolipoprotein L1): Z-score -3.51
- CCDC69 (coiled-coil domain containing 69): Z-score -3.09
- DLX3 (distal-less homeobox 3): Z-score -2.94
- APOBEC3G (apolipoprotein B mRNA editing enzyme catalytic subunit 3G): Z-score -2.92
- APOBEC3F (apolipoprotein B mRNA editing enzyme catalytic subunit 3F): Z-score -2.92
- APOBEC3D (apolipoprotein B mRNA editing enzyme catalytic subunit 3D): Z-score -2.92
- NFIA (nuclear factor I A): Z-score -2.87
- CNNM4 (cyclin and CBS domain divalent metal cation transport mediator 4): Z-score -2.84
- SAMHD1 (SAM and HD domain containing deoxynucleoside triphosphate triphosphohydrolase 1): Z-score -2.65
- PITX1 (paired like homeodomain 1): Z-score -2.65
- NXF5 (nuclear RNA export factor 5): Z-score -2.47
- PRDM1 (PR/SET domain 1): Z-score -2.41
- LPAR5 (lysophosphatidic acid receptor 5): Z-score -2.3
- MEX3B (mex-3 RNA binding family member B): Z-score -2.08
- ACOT4 (acyl-CoA thioesterase 4): Z-score -2.08
- XKRYP7 (XK related, Y-linked pseudogene 7): Z-score -2.06
- XKRY (XK related, Y-linked (pseudogene)): Z-score -2.06
- YLPM1 (YLP motif containing 1): Z-score -2.01
- TAAR9 (trace amine associated receptor 9): Z-score -1.96
- USP18 (ubiquitin specific peptidase 18): Z-score 2.04
- IMPA2 (inositol monophosphatase 2): Z-score 2.06
- FOXP1 (forkhead box P1): Z-score 2.1
- JADE3 (jade family PHD finger 3): Z-score 2.24
- HDGF (heparin binding growth factor): Z-score 2.24
- PRR12 (proline rich 12): Z-score 2.28
- ICAM1 (intercellular adhesion molecule 1): Z-score 2.33
- ZNF217 (zinc finger protein 217): Z-score 2.48
- MUC4 (mucin 4, cell surface associated): Z-score 2.54
- CMTR1 (cap methyltransferase 1): Z-score 2.54
- TRPS1 (transcriptional repressor GATA binding 1): Z-score 2.61
- FOXF2 (forkhead box F2): Z-score 2.72
- DNMT3A (DNA methyltransferase 3 alpha): Z-score 2.73
- TMPRSS2 (transmembrane serine protease 2): Z-score 2.76
- CBX4 (chromobox 4): Z-score 2.79
- CD44 (CD44 molecule (IN blood group)): Z-score 2.94
- FZD5 (frizzled class receptor 5): Z-score 2.95
- GSC (goosecoid homeobox): Z-score 2.98
- MUC13 (mucin 13, cell surface associated): Z-score 2.99
- MYRF (myelin regulatory factor): Z-score 3.05
- BAZ1A (bromodomain adjacent to zinc finger domain 1A): Z-score 3.08
- IL6R (interleukin 6 receptor): Z-score 3.29
- LY6E (lymphocyte antigen 6 family member E): Z-score 3.31
- CUX1 (cut like homeobox 1): Z-score 3.36
- FOSL2 (FOS like 2, AP-1 transcription factor subunit): Z-score 3.8
- MAFF (MAF bZIP transcription factor F): Z-score 4.4
- LYN (LYN proto-oncogene, Src family tyrosine kinase): Z-score 4.49
- TEAD3 (TEA domain transcription factor 3): Z-score 4.58
- FOXD1 (forkhead box D1): Z-score 5.28
- RNF223 (ring finger protein 223): Z-score 5.71
- MUC21 (mucin 21, cell surface associated): Z-score 5.76
- RAI2 (retinoic acid induced 2): Z-score 6.16
- SOX9 (SRY-box transcription factor 9): Z-score 7.17
- ESX1 (ESX homeobox 1): Z-score 8.98
- MUC1 (mucin 1, cell surface associated): Z-score 9.64
- EOMES (eomesodermin): Z-score 9.65

Cells: Calu-3 (Lung Adenocarcinoma Cell Line)
Setup: Virus Exposure, 10 Days, Virus: SARS-CoV-2 ( isolate BetaCoV/France/ IDF0372/2020) 0.005 MOI
Phenotype: response to virus
